Organism: Homo sapiens
Source: Harmonizome dataset LINCS L1000 CMAP Signatures of Differentially Expressed Genes for Small Molecules
Set type: small molecule perturbation
Association: gene-small molecule associations by differential expression of gene following small molecule perturbation
Measurement: gene expression by L1000 assay

Increased expression (75):
PBX1 CBS STC2 SULT1A1 SLC7A1 ASNS SLC38A1 IGLJ3 MAP2K5 SNHG32 CHAC1 MT1X DPP4 PFN2 ID4 KLF9 BLNK CEBPG YARS1 ASS1 XPOT EPHX1 RPS6KA2 TARS1 PSAT1
GRHPR PLPP3 AKR1C2 FAS CFD 1060P11.3 GAS1 CCPG1 IMPA2 NEBL IGHM IGKV4-1 ANK3 RHOBTB3 RPL37A CRYAB FOSB PAPSS2 MOCOS DDAH1 TSC22D3 CRABP1 ATF4 LMO4 SHMT2
ENPP2 AUTS2 CTH CLIC4 UGDH PHF11 NUPR1 SLC1A1 DDIT3 SLC1A4 XBP1 APOD IGKV1-5 SCPEP1 PPP1R13B ATF5 PTN CARS1 WDR41 TRIB3 WARS1 IARS1 MAST2 PHGDH PCK2

Decreased expression (49):
ACAT2, ADAMTS1, AEBP1, ARHGAP29, ARHGDIB, C2CD2, CCN2, CMTM6, COL13A1, CTNNAL1, DHCR7, DUSP4, DUSP5, EFHD2, ELK3, ENTPD3, FGFBP1, FN1, GPER1, GRPEL1, GSTM3, HMGCS1, IARS2, IDI1, INPP4B,
LAPTM5, LEF1, LYZ, MAFF, MMP9, NT5E, PLAT, PLAU, PLN, PRAME, PTGS1, RGS2, SFRP4, SLC16A3, SLC35F2, SMTN, SQLE, TFPI2, TGFBI, TGFBR2, TGM2, THBS1, TMEM158, WFDC2

Set: BRD-K08799216_pelitinib_A549_24_h_1.11_um
